Organism: Homo sapiens
Source: Enrichr library LINCS L1000 Chem Pert Consensus Sigs
Set type: genes differentially expressed after treatment with a drug or compound
Resource: https://maayanlab.cloud/sigcom-lincs/#/Download

Up-regulated or higher (234):
ACOT7, ADGRG6, ADH1B, ADIRF, ADSL, AFG2B, AFM, AIMP2, ALDH1A2, ALDOB, ALG6, ANKRD11, APEX1, ARHGEF2, ASNS, ASPN, ASS1, ATF4, ATMIN, BCHE, BEX3, BRCA1, BTG3, CAD, CAPRIN2,
CBS, CCNB1IP1, CCNE2, CDC45, CDK5R1, CEBPG, CEP57, CHAC1, CHEK1, CILP, CLK2, COL14A1, COL3A1, COL6A1, COL6A2, CPNE1, CPS1, CSNK1E, CTH, CXCL12, CXXC1, DCN, DDIT3, DDIT4, DDR2,
DDX11, DDX21, DENR, DFFA, DKC1, DMTF1, DNA2, DNAJA3, DONSON, DUSP6, DUSP7, EEF1B2, EIF2S2, EIF2S3, EIF4EBP1, EIF5, EXOSC8, FANCG, FKBP11, FLG, G0S2, GART, GCFC2, GOLGA8A, GOT1,
GPM6B, GPX7, GRB10, GTF2H4, GTPBP2, HAL, HAPLN1, HAX1, HLTF, HMG20A, HNRNPA1, HOXB6, HOXC10, HOXC6, HSPA13, HSPA9, ID1, IDH3A, IDO1, IFRD1, IGF1, IGFBP2, IMPDH2, INHBE, ITPR3,
JCHAIN, KDSR, KRT16, KRT17, LARP6, LONP1, LSM5, LUM, MAGEA3, MAGEA6, METTL17, MFAP4, MKNK2, MOCOS, MOK, MRPL15, MSX1, MT1E, MTERF3, MTHFD1, MTHFD2, MZB1, NAT1, NDUFAF4, NES,
NID1, NOLC1, NOP2, NPM3, NUP107, ODC1, OGT, P2RY14, PABPC4, PARP2, PCK2, PCM1, PCOLCE, PDGFRA, PHB2, PHGDH, PLAGL2, PLCXD1, PLS3, PMAIP1, PMS1, POGK, POLR3G, POSTN, PPIE,
PRIM1, PRMT5, PRPF4, PSAT1, PSMC3IP, PSPH, PTGIS, PWWP3A, PXDN, PYCR1, RABGGTB, RBM26, RBM39, REG1A, RFC4, RGS4, RIOX2, RNASEH2A, RPL10, RPP40, RRAS2, RSL24D1, RUVBL1, RXYLT1, SAXO6,
SCAF4, SCGB1D2, SERPINB5, SERPING1, SET, SHMT2, SIGMAR1, SLC16A1, SLC1A4, SLC1A5, SLC20A1, SLC25A15, SLC38A1, SLC38A2, SLC3A2, SLC43A1, SLC6A15, SLC7A1, SLC7A11, SLC7A5, SLCO1B3, SMCHD1, SNAI2, SPON2, SRM,
SST, STC2, SUPT16H, SUPV3L1, TCEA1, TGDS, TIPIN, TMCO6, TMEM268, TMPO, TOR3A, TPM2, TRIB3, TSC22D3, TSR1, TTC31, TTC4, TXLNA, UAP1, UBR7, UGT2B15, UPP1, USP1, VTCN1, WDR74,
XBP1, XPOT, YBX3, ZBTB35, ZCCHC8, ZNF202, ZNF232, ZNF239, ZNF512B

Down-regulated or lower (245):
ABAT, ABCC1, ABCC3, ABCG2, ACACA, ACAT2, ACKR3, ACSL1, ACSL3, ADAM9, AGR2, AKR1C1, AKR1C2, AKR1C3, ALDH1A1, ALDH3A2, ALDOC, ALOX15B, ALOX5AP, AMACR, ANOS1, AOC1, AQP4, ARHGDIB, ARHGEF3,
ARID4B, ARL6IP5, ASCL1, BASP1, BCL2A1, BHLHE40, BHLHE41, C3AR1, CAPN1, CCL2, CCL20, CCNG2, CD177, CD44, CD52, CD59, CD83, CD9, CDS1, CEACAM1, CEACAM6, CETN2, CKS2, CLDN8, CLIC3,
CLU, COL4A2, COX17, CSGALNACT1, CTSD, CTSS, CTSZ, CXCL8, CYB5A, CYP1B1, CYP51A1, DAB2, DBI, DHCR24, DHCR7, DLK1, DPM3, EFNA1, ELOVL5, ELOVL6, EPHX1, EPS8, FABP7, FADS1, FADS2,
FASN, FCGBP, FDFT1, FDPS, FN1, FOSL2, FTH1, FUCA1, FZD5, G6PD, GALNT7, GGT1, GLUL, GM2A, GPNMB, GPRC5A, GPRC5B, GPX3, GRN, HMGCR, HMGCS1, HMOX1, HOPX, HPGDS, HSPA1A,
HSPB1, HSPB8, IDI1, IGFBP3, IL32, IL6ST, INPP4B, INSIG1, ITGAV, ITGB6, ITPR1, KCNJ15, KCNJ16, KRT19, KYNU, LDLR, LIMCH1, LMO3, LRP4, LSP1, LSS, LTF, LXN, MAF, MAL,
MALL, MAOA, MAP3K8, MAP7, MARCKS, MBD2, ME1, MEIS2, MGAT4A, MGP, MGST3, MLLT3, MMP7, MMP9, MSMB, MSMO1, MVP, MYO6, NAV2, NCF2, NDRG1, NEBL, NEDD9, NEU1, NPC2,
NQO1, NRCAM, NSDHL, NUDT9, OPN3, PCP4, PDZK1, PEG3, PHACTR2, PHLDA2, PIK3CB, PIP, PIP5K1B, PLCB1, PLIN2, PLOD2, PLPP3, PON3, PPP2R3C, PTK2, QKI, QPCT, QPRT, RBPMS, RDH11,
REPS2, RGCC, RHOB, RHOBTB3, RIN2, RNASE6, RNF128, S100A4, S100A8, S100A9, SAMD4A, SAT1, SC5D, SCARB1, SCARB2, SCD, SCD5, SCGB1A1, SDC2, SDC4, SERPINA1, SERPINA3, SH3BGRL, SHTN1, SLC15A2,
SLC1A1, SLC22A4, SLC26A2, SLC2A6, SLC39A8, SLC44A4, SMAD3, SMPDL3A, SNAP25, SORL1, SOX9, SPARC, SPOCK1, SPP1, SPTSSA, SQLE, SREBF2, STAP2, STX3, TACSTD2, TBC1D4, TCIM, TENT5A, TF, TGM2,
TIPARP, TKT, TM4SF1, TMT1A, TNFAIP3, TNFSF10, TNIK, TNIP1, TOX3, TRIM16, TSPAN1, TSPAN13, TUBA1A, VAMP8, VPS28, YPEL5, ZC3H12A, ZHX2, ZMIZ1, ZNHIT1

Gene list: Oncrasin-1
